Organism: Homo sapiens
Source: Enrichr library LINCS L1000 Chem Pert
Set type: genes differentially expressed after treatment with a drug or compound
Resource: https://clue.io/

Up-regulated or higher (63):
TMEM176B, AQP3, TPSB2, ACAT2, SELENOP, LAMP3, H2BC21, MEF2C, TPSAB1, LMO2, DBI, CPB1, SREBF1, H2BC7, ITM2A, CEACAM5, H2AC6, SCD, C1R, RRAGD, KCNS3, MCOLN1, LDLR, SCNN1A, CLEC11A,
PRUNE2, PECAM1, DACH1, CEACAM6, GALNT6, CCDC92, NRN1, H2BC4, SCGB1D2, SFTPB, ASPN, H2BC8, TOX, IGKV1-5, CHGB, SFTPA2, CHAC1, IGLL3P, TFAP2B, CXCL12, IGL, ADGRF5, STOM, CEBPA, GADD45B,
H1-0, SPINK2, GUSBP11, H2BC5, SCGB2A2, H2BC9, TST, IGKC, IGLV2-23, UNC13B, SNX11, PON3, HPGD

Down-regulated or lower (84):
RGCC, KLF5, TNFAIP6, DHRS3, AHCYL1, SYT1, CA12, EGR3, CKAP4, KRT17, SELE, LITAF, CSGALNACT1, PLOD2, CCL20, CD58, PER1, GPM6B, MAFF, ANXA10, KIF14, IL6, MAN1A1, CCL2, TCFL5,
FOXO1, CXCL8, BMP2, SDC2, ID1, PTX3, SFRP1, SNAP25, CAV1, ACKR3, PRKCD, BTG2, CDKN1A, ID4, PRTN3, EGR1, GBP2, SFN, ID2, HOXA5, AKR1C1, AKR1C2, TGFBI, GABRP, NOTCH2,
RCAN1, F3, CD24, MMP7, PDE8B, SLC39A14, NTRK2, SPAG4, SOD2, CHIC2, NEBL, ADGRG1, KLF9, SPOCK1, EIF5A, SMAD3, EGR2, MYL9, MSX1, PLPP3, GCLM, CYP1B1, MYOF, TMEM123, ID3,
SERINC5, MAP3K8, SOX9, SERPINE1, CXCL1, B4GALT5, CAV2, SEMA3C, CCDC86

Set: LJP006 SKBR3 24H-saracatinib-0.37
